Markers Of Parahippocampal Gyrus, Lateral Bank Of Gyrus In Parahippocampal Gyrus PMID22996553
Mus musculus, Enrichr library HDSigDB Mouse 2021

Study: PMID:22996553
Set type: gene signatures collected for Huntington's disease research
Resource: https://www.hdinhd.org/

Genes (11):
- Adgrg2 (adhesion G protein-coupled receptor G2)
- Aldh1a2 (aldehyde dehydrogenase family 1, subfamily A2)
- Chrnb3 (cholinergic receptor, nicotinic, beta polypeptide 3)
- Ctsl (cathepsin L)
- Esm1 (endothelial cell-specific molecule 1)
- Gabrq (gamma-aminobutyric acid type A receptor subunit theta)
- Itga2 (integrin alpha 2)
- Rasl12 (RAS-like, family 12)
- Rgs1 (regulator of G-protein signaling 1)
- Skap1 (src family associated phosphoprotein 1)
- Sulf1 (sulfatase 1)
